Set: ABCC2
Species: Homo sapiens
Database: Harmonizome dataset LINCS L1000 CMAP CRISPR Knockout Consensus Signatures
Description: ATP-binding cassette, sub-family C (CFTR/MRP), member 2. The protein encoded by this gene is a member of the superfamily of ATP-binding cassette (ABC) transporters. ABC proteins transport various molecules across extra- and intra-cellular membranes. ABC genes are divided into seven distinct subfamilies (ABC1, MDR/TAP, MRP, ALD, OABP, GCN20, White). This protein is a member of the MRP subfamily which is involved in multi-drug resistance. This protein is expressed in the canalicular (apical) part of the hepatocyte and functions in biliary transport. Substrates include anticancer drugs such as vinblastine; therefore, this protein appears to contribute to drug resistance in mammalian cells. Several different mutations in this gene have been observed in patients with Dubin-Johnson syndrome (DJS), an autosomal recessive disorder characterized by conjugated hyperbilirubinemia. [provided by RefSeq, Jul 2008] (NCBI Entrez Gene Database, 1244)
Link: https://ncbi.nlm.nih.gov/gene/1244
Set type: gene perturbation
Association: gene-gene associations by differential expression of gene A following perturbation of gene B
Measurement: gene expression by L1000 assay

Increased expression (249):
PCNA ACSL1 ADH1B HACD3 SOX11 MAN2A1 HSPB8 S100A8 CD163 ADIPOQ ARG2 ADGRL2 ZNF281 GNAS PLIN1 SCARB2 RBPMS SORBS1 FRS2 ALDH1A1 SLC38A1 VSIG4 EXOC5 KANK1 GNG11
PNN FABP4 GPX3 SYNM PERP EMP1 DCUN1D4 APOLD1 MECOM NIT1 ACKR1 GBP2 HSPA1A RGS5 EHHADH PCDH17 PCDH9 SC5D AKR1C2 FMO3 MAGEA3 MTF2 GARS1 MAGEA4 SCAMP1
ARHGAP12 PIAS1 CIDEC ADGRL4 CCL14 ITGA6 GBA1LP GABRE CHRDL1 DDIT3 TIMP4 MSH2 HEBP2 CPE MMP2 ZWILCH MPDZ SPINK1 CAMSAP2 MAGEA12 DUSP1 MFAP5 THSD7A LCP1 EML4
SCGB2A2 PMM2 OSMR SRSF1 TASP1 USP34 SCD5 ORM1 RPS6KA3 SETBP1 CYP2E1 MKKS PDZD2 TRIO CCL2 WDR19 CASD1 NOVA1 MN1 HLA-DQA1 UBR7 LSM5 KRT14 ZEB1 TMCC1
PDE4B ALDH3B2 NNT CDO1 CAPN7 DPP8 TAF9B EGFL6 CD14 MPPED2 MTUS1 TCF12 FHL1 UGT2B4 KLF9 AKAP8 KIF14 SLC1A3 GAL SLC19A3 TENT4A FRYL CYP1B1 RUFY3 NUP50
CTSZ SLC25A13 GIMAP6 C2CD2 KPNA4 HEATR1 CENPE PURA BAZ2A IGF2BP3 SLC26A2 FEM1B RTN1 RNFT1 CPD CALD1 HIP1 TRIB3 APOD EIF4G1 CHI3L1 STAG1 DAAM1 TAF9 CHD9
BICC1 ACLY SLC19A2 ELL2 BHMT2 MCOLN1 SERPINA3 TUT7 ANKRD17 TNFSF4 AREG LAMA4 IDH3B REV3L FKBP5 DGCR8 ADAT1 LEP MARCHF6 SLC2A6 FADS3 MFAP4 IL6ST ZBTB16 UFC1
ETF1 MGLL MTREX DNMT1 FERRY3 DOCK4 IRS2 NCOA3 SVEP1 RABEP2 PER3 TPTE DDX3X FUBP1 WBP11 PIP NCOA6 SLC7A6 SLIT2 CBX5 ZBTB20 CANX FNDC3A SERPINB7 ANKRD10
TGFBR2 ASPM RASA4 LMAN1 UXT ZNF395 SUV39H1 KCTD20 KTN1 BTG2 MAN1A2 STK10 CDC42SE1 ACKR3 TLN1 PEA15 IL24 TCERG1 SPRY1 DUSP2 IFRD2 IGHMBP2 ANKRD12 EMCN MAN1A1
ADGRL3 HNRNPA2B1 SMARCC2 SNRPA1 DPT MCM10 CAV1 TIPARP MACF1 ERO1B EIF5B ABCB4 MLLT10 SMC2 TFPI2 PRRC2C SERPING1 DOCK9 CDH5 PDK4 CPB1 ANXA1 AP5M1 ESF1

Decreased expression (250):
IFI6, IFITM1, DLK1, IFI27, IFIT1, PITX3, ISG15, IGFBP2, RGS4, SERPINE2, SPINT2, GUCY2C, AKR7A2, TNNT1, ACTA2, SLC39A4, MMP12, NEBL, CRIP1, GSTP1, IFITM2, AKR7A3, MARCKSL1, ID1, PEG3,
GJA1, JPT1, APOBEC3G, ACP5, GSTM3, IFI44L, BST2, AMIGO2, LAPTM4B, LGALS3BP, MATN2, LPAR1, NTRK2, ANXA6, WFDC1, TP53, LGALS1, SERPINH1, MX2, VEGFA, IFITM3, RSAD2, BIRC2, IFIT3, HOPX,
EFHD1, ECM1, AOC1, DDX60, DKK1, BAMBI, PDLIM1, PLAT, SNCA, COL6A3, MLPH, IGFBP4, COG7, HERC6, OAS3, ALCAM, GREB1, MX1, HPRT1, KCNJ15, FSCN1, SLC5A6, SST, ENC1, MYBPC1,
LY86, IFI44, CREB3L1, OAS1, IRF7, DNAJC15, MT1E, CAPN3, ACOT7, LY75, SMYD3, GMPR, PROM1, SAT1, P4HA1, BNIP3L, TUBB2A, HPGD, WNT5A, DCXR, PIP5K1B, COLEC11, MT1G, POLR2I, AHCY,
RNASET2, PTK7, LY6E, CDCA4, ACSF2, NRGN, TUBA1A, THY1, MXRA7, CTNNAL1, GSTZ1, BCL2A1, DDIT4, RELB, ATP11B, ALDH5A1, ANO10, JAG2, TFF3, ADD3, EIF4EBP1, IFI35, VSNL1, HNRNPL, SIVA1,
SERPINB6, ATP6V1D, NUTF2, SEMA3B, FBP1, CXCL13, ANK3, OAS2, KLF10, SLC16A3, CHKB, EIF5A, COL9A3, SLC47A1, FSTL1, CLIC3, PLEKHF2, H2AC6, GPM6B, MDK, CDKN1C, PYCARD, MFAP3L, ENPP2, OASL,
RFNG, BZW2, FXYD3, BANK1, AKT1, PAPSS2, HMGB3, TOMM34, SMARCD3, OLFML2A, PLAGL1, MICAL2, POLR2L, DDX11, NEDD9, GALC, BIN1, NOL3, LOXL1, ACTA1, CYBA, GPX1, ASH2L, CDH1, PRPF4,
LGALS3, KCNQ1, LAMP5, SRC, ZNF185, BIRC3, IFIT5, ENO3, GLRX5, ALDH3B1, CCDC85B, HAMP, KCNE4, SLC25A11, COCH, CLEC7A, MMP1, GNG10, IL2RG, TBC1D4, USP18, FCGBP, SDC1, RAB38, RFK,
PADI2, RAB11FIP1, CLDN3, PEBP1, NRIP3, LAMP3, SRGN, FDXR, PSMB9, RGS10, FKBP1B, SLC2A4RG, MEG3, CAPNS1, ATP5PD, UROS, LPCAT1, COL1A2, RGS2, ENPP1, S100P, TRIB2, QSOX1, RAI14, THBS1,
HLA-B, S100A13, CDC42EP3, TBXA2R, AGRN, NT5E, MAGED2, GPI, FAM171A1, PCYOX1L, PFN2, RNH1, OGFOD3, DRC9, ZDHHC4, NEFM, CHODL, QPCT, MS4A1, SLC1A5, IRAG2, ISYNA1, TBCB, NPM3, ZNF593
